Organism: Rattus norvegicus
Source: Enrichr library TG GATES 2020
Set type: genes differentially expressed in rat or human cells and tissues after a compound
Resource: https://toxico.nibiohn.go.jp/english/

Genes (559):
Scarb2, Stac3, Nrg1, Rmdn2, Plscr1, Ola1, Dnaja1, Gss, Rabgap1l, Acot9, Avpi1, Csad, Baiap2, Trib3, Rnft1, Ltc4s, Plekha8, Lpgat1, Dtx4, Tardbp, Pmm1, Crebzf, Nfu1, Adam11, Atxn7l1,
Mcm5, Mix23, Mrpl12, Mga, Adgrf5, Atp2b2, Slc66a3, Mrpl39, Pcp4, Islr, Prmt2ip, Asns, Uchl5, Fan1, Srxn1, Mllt10, Alox15, Mx2, Gosr2, Prlr, Pmm2, Lcn2, Slain2, Ephb6, GM20498,
Zfp958l1, Cd3d, Mims2, H1f0, Eif3k, Srsf1, Csrp2, Impdh2, Anxa4, Ca1, Tmem97, Foxk2, Abhd11, Ptrh2, Meox2, Irf2bp2, Hacl1, Phlda3, Dab1, Abcc9, Timcc, Rogdi, Plin3, Nr1i3, Lix1l,
Prelid2, Psmg4, Mrps18c, Mvb12a, Arl6ip4, Gins4, Rpa2, Tomm6, Zfp414, Foxred1, Plpp3, Mbnl1, Miox, Adgrv1, Atp2c1, Rnf138, Xiap, Pvr, Homer1, Zwilch, Mcm10, Smyd2, LOC100912167, Krt87, LOC100910660,
Nup205, Vcf2, Pdhx, Lipc, LOC102556004, Inhba, Sub1, Dlgap1, C10h17orf58, Hscb, Fam216a, Myo5b, LOC100912031, Dph3, Pik3c2g, Cyp2d4, Rnd3, Eif1-ps3, Mnd1, Pgm2l1, Cdc50b, Tpd52, Desi1, Mme, Heatr4,
Bet1l, Gstt1, Anapc16, Ces1d, Lgsn, Sult2a2, Mafb, MUP8, Plgrkt, Slc22a4, Tsc22d1, Nabp1, Cyp4b1, Gtf3a, Apon, Rbm33, Lox, Rgs4, Mrto4, LOC102551473, Stk24, Sema3c, Dbp, Cavin2, Ca5a,
2610008E11Rikl, Sdhaf3, Crym, Dnph1, F5, Bche, Ppm1b, Ugt2b34l1, Omd, Rbbp8, Apoa4, Wdr18, Papss2, BCL2A1A, Rnaseh2b, Ccl21, Siva1, Abcc6, Fbxl17l1, Ten1, Pter, Lss, Ednrb, Mbnl3, Fnip1,
Yeats4, C5l1, Por, Cyb5b, Lyz2, Taf1d, Irs3, Irf1, Fads3, Rhobtb1, Ptprd, Afap1l2, Akr1c1, Usf3, Lgals2, Cystm1, R3hdm2, Hdc, Acmsd, Pex19, Hnf1a, Ddx60, Pmepa1, Zbtb7a, Ptpn3,
Tmem120a, Arsb, Atp6v1d, Mgmt, Adss1, Bdh1, Pdk1, Spink1, Gtf2f2, Vps37a, Gulo, Mdm2, Slc22a6, Notch1, Mybl1, C1h10orf143, Rpl23a, Prodh1, Opa3, Ubxn2a, Lyrm9, Steap3, Cyyr1, IGHM, Lpar6,
Mthfd1, Xpo4, Reep6, Cep15, Mcrip2, Psph, Slc6a13, Cyfip2, Paqr9, Hspa4l, Ptgis, Phgdh, Rbm5, Gmfb, Tnfrsf12a, Rab34, Lyrm2, Rpf2, Rassf1, Reep5, Mettl22, Dph5, Zfp367, Vars2, Proser2,
Aig1, C20h6orf136, Tfdp2, Rnf25, Gstm4, Lgals3, Slco1a6, Uqcc5, Asl, Kpna1, Pmp22, Bex3, LILRB4A, Plcxd2, Eppk1, Kifc3, Cyp8b1, Cldn10, Mlec, Mrpl47, Snrpa1, Phldb2, Xbp1, Txnip, Slc39a4,
Abcc3, Gbp2, Timeless, Inhbc, Zfand2a, Nme4, Manba, Agmo, Obp3, Ildr2, Mtmr7, Otud7b, Arhgef28, Gstt3, Bdh2, Pelo, Fam117b, Eno3, Aplnr, Bola3, Rab30, Ces1c, Smoc1, Epcam, Ccdc125,
Ppp1r7, Mak16, Clec14a, Pdrg1, LOC102546766, Tfpt, Il2rg, Trim2, C13h2orf76, Sult1c2a, Jam2, Apip, Fdx2, Gadd45b, Rbp2, Fosb, Tnfrsf14, Ppp2r1b, Naa30, Pafah1b1, Gyg1, Pdcl3, Stab1, Rin2, Aqp11,
Rnf144a, Hyi, Atosa, Gsta3, Mvk, Abcb9, Pnisr, N4bp1, Rangrf, L3hypdh, Elovl5, Acyp1, E2f2, LOC100912991, Msh3, Ca3, Naa10, Ivd, Rabl3, Dab2, Cxcl10, Gas5, Zscan5b, Fcnb, Nudt4,
LOC102554026, Znrf2, Zfyve26, Ankrd37, Slc44a4, Fgf21, Lurap1l, Polr1e, Tm7sf3, Tnfaip8l1, Vps36, Xpnpep3, Pabpc1l2a, Tmem218, Dctd, Mad2l1, MCHM2, Chmp1b, Sall1, Mif, Rbpj, Kat6a, Cuedc2, Chchd5, Uba5,
Bud23, Wnk1, LOC102554398, LOC100910558, RGD1559600, Acsm2, Pus3, Sbspon, Prkcz, Cimap1b, Sdad1, Sult2a6, Cisd2, Nudt5, Mtap, C8h11orf52, C1qbp, Comtd1, Jade1, Topbp1, Cpe, Pgp, LOC102550606, Mrpl51, Foxh1,
Gas6, Cyp7a1, Raph1, Cks2, Ccng1, Cyp2d3, Pf4, Snx10, Dpyd, Acot7, Mcm6, Hes1, Gng12, Aldh1a1, Ca2, Dhodh, Spc24, Dram1, Tlcd4, Fabp7, Cdt1, Ncaph2, Nutf2, Nsd3, Ano7,
Nol8, Aqp7, Tusc3, Thyn1, Ikbip, Atox1, Cpap, DYNLT1A, Abcg8, Mrpl55, Xrcc1, Fuca2, Abcg5, Inmt, Dcun1d2, Slco2a1, Pla2g12a, Tnpo1, Cyp3a23-3a1, Crem, Prss32, Bclaf1, Nox4, Bcl6b, Yaf2,
Nsa2, Ciao2b, Plekhb1, Cops7a, Ptpn2, Limch1, Nt5c3b, Mrpl21, Hmgn3, Mup4l1, Brcc3, Nphp1, Yars2, LOC102546432, Dtd1, Kgd4, Usp9x, Dynlt3, Nipal2, Cyp4f6, Pawr, Nme2, Flad1, APOO-PS, C12h12orf43,
Thop1, Bmf, Selenoh, Ndufaf3, Afg3l2, Slc22a8, Chek1, Sri, Hacd1, Aldh1a7, Cct6a, Acot4, Pcdh18, Psmg3, St6galnac3, Fam174c, Abcb1a, Hycc2, Ccne1, Trappc13, Utp3, Ppp2r2d, Egr1, LOC501038, Nme1,
Timm21, Coq5, Cdc45, Setd4, Mterf3, Smpd3, Sh3glb1, Srd5a3, Mrps33, Slc50a1, Eid1, Hebp2, Paox, TCPM1, Slc22a7, Sin3a, Lrp2, Ash1l, Chmp4c, Arsl, Slco1b2, Mplkip, Pdgfrl, Ammecr1l, Ccl26,
Chic1, Ypel2, Siah2, Zng1a, INF2Q, Fzd1, Slc25a23, Eif4ebp1, Fam89a, Fbrsl1, Mreg, Slc22a25, Slc13a4, Ndufaf5, Psat1, Aimp2, Ppp2r2b, Ceacam1, Phtf1, Edem1, Pik3r1, Nucb2, Plpp2, LOC102555928, Rnase4,
Josd2, Csrp1, Vnn1, Pold2, Styxl1, Ccdc28a, Sdsl, Prdx6-ps2, Stn1

Gene set: 7d TMD
